# Rosmarinic-Acid

Organism: Homo sapiens
Source: Enrichr library LINCS L1000 Chem Pert Consensus Sigs
Set type: genes differentially expressed after treatment with a drug or compound
Resource: https://maayanlab.cloud/sigcom-lincs/#/Download

Up-regulated or higher (247):
GPATCH8, HP, ADGRF5, MSX1, RASA4, ERLIN1, CLDN5, FOXJ3, AGER, CTSB, MRPS2, KRT23, SPRR1B, TMCC2, KPNA3, CHST12, LSM5, HOPX, UBP1, PPL, FGF9, ACKR3, ALB, AHSG, DUOX1,
BEX3, PODXL, TACC2, ELOVL2, EREG, CDH5, SPRED2, LOXL1, HS3ST3A1, AFG2B, TRIM44, FKBP1B, CNN3, CYP2E1, AKAP7, SOX17, FGB, SNTB1, FGA, RHCG, HLA-B, IMPA2, CLEC11A, FGG, ATAD2B,
PPP2R5E, TSPYL4, HOMER1, TLE2, LAPTM4B, LRRC17, TBL1X, FGFR3, EPHA2, APOA2, WDTC1, PCK1, EGR1, TP53, ACSL1, RBP4, ABL1, SMYD2, MAGEA3, ALPL, ID4, OXTR, ELF5, CX3CL1, MGLL,
SLC19A2, RBP1, CLIC3, MAFB, ADGRL2, ID1, ITGA4, MEX3D, FZD5, MT1HL1, ARG2, DEFB1, STAR, KANK2, SORBS3, CD93, SFRP1, RRP12, PHLDA1, AZU1, SEC14L1, USP6NL, KLF4, RRS1, ICAM1,
DLK1, CKB, AHSP, CHD7, PLBD1, SIAH2, MT1G, STUB1, BCL2L1, ARL4A, PDLIM2, PIN1, ZDHHC13, ARHGEF3, GSPT1, PLCB3, FMO3, MT1H, LY6D, SERPINA5, FABP4, ERAL1, DHRS11, CDH2, C2CD2,
MXRA7, MST1, SPRR1A, CCNA2, PRR7, CES1, UGCG, VPS51, KRT1, TGFBR2, MAGEA4, DMTN, SLC24A3, SERPIND1, G0S2, RRN3, UBXN6, SALL1, PHACTR2, PNMA1, XK, ANPEP, CNPPD1, TGM1, PCTP,
MEIS1, TCF7L1, PIPOX, SERPING1, NLGN4X, PCGF2, PLK2, TNS1, CRISP3, RHOBTB1, CXCL14, NES, SERPINB4, NR1H2, ST6GAL1, IRS1, SPRY1, MAGEA12, ZNF768, VWF, HMG20B, EPHX3, CSRP2, NSDHL, TMEM131L,
MT1X, FCN3, TACSTD2, PALMD, S100A12, LGR4, GPD1L, SERPINB3, IGFBP2, SINHCAF, USP20, PROM1, NETO2, MIS18BP1, ZNF516, BTG2, NCAM1, MT1E, SATB2, CAVIN2, EPHX1, POLG2, GPX3, CD36, MAGEA6,
CITED2, MSLN, ANKS1A, CDA, C7, MTHFD1, MCM9, MINPP1, ZNF185, CTNND1, APOA1, YES1, DCAF8, SLC6A14, LMNB2, BEX1, ARG1, CDC34, LRIG1, GNAS, TIMM9, DLC1, NFATC3, TRIB2, COL18A1,
ESR1, TOR1A, ZBTB16, HLA-C, EIF5, VTN, GPHN, EIF3B, SMAD7, AGL, PVALB, COLEC11, SORL1, CMTM6, ATP6V1D, SMAP1, B4GALT5, PSMB3, PLAC8, KAZN, RARRES2, FGFR1

Down-regulated or lower (248):
ABCC3 ACAT2 ACLY ADA ADAMTS1 ADAMTS5 ADD3 ADGRG2 ADORA3 AGTR1 AK5 AKR1C3 ALDH1A3 ALOX5 ALOX5AP AMDHD2 ANXA10 APLP1 APOD ARHGAP15 ARPC1B ARPP19 ASNS ATF3 ATF4
ATG3 ATP11B BBX BCAS1 BHLHE41 BIN1 BIRC3 BPHL CASP2 CAST CAV1 CAV2 CD48 CD86 CD99 CDKN1B CEMIP CFB CGA CHAC1 CHI3L2 CHMP5 CHST15 CLEC2B CLIC4
CNP CNPY3 COL10A1 COL11A1 COL6A1 COL8A2 COMMD3 COMP CRELD2 CSGALNACT1 CTSK CX3CR1 CYP1B1 DAB2 DAPK1 DCLK1 DDIT3 DDIT4 DEGS1 DENND2D DNAJB1 DNAJB4 DNAJB9 DNM3 DNTT
DOCK4 DSE DYRK3 ECI2 EIF2S2 ENPP2 EPHA4 EVI2A FA2H FABP7 FAR2 FKBP11 FRZB FST FTH1 FXR1 FYB1 GALNT7 GATA3 GFAP GJA1 GLIPR1 GLT8D2 GPM6B GPRC5A
GRB7 GREM1 GRIA2 GSDMB GUCY1A1 HK2 HMGB2 HMOX1 HPGD HSPA1A HSPA6 HSPA8 IFI6 IFIT1 INHBA IPO13 IRF7 ISG15 ISG20 ITGB4 JOSD1 KCNJ2 KCNN4 KLRK1 KMO
KRT19 KRT81 LAIR2 LAMB3 LAMC2 LDB3 LGALS4 LHFPL2 LIF LIMCH1 LPAR1 LPXN LRRC15 LTB LTF MAMLD1 MAP3K5 MAP7 MB MBP ME1 METRN MMP7 MOBP MOG
MRPS16 MS4A6A MYBPC1 MYL1 NDRG1 NEBL NID2 NPR3 NR3C1 NRCAM NTRK2 NUSAP1 NVL OSR2 P4HA1 PAPSS2 PDE4D PDE4DIP PFKP PIP PLA2G4A PLAAT3 PLEKHF2 PMEPA1 PMP22
POPDC3 POSTN PPP3CA PRDX1 PSD3 PTGDS PTPRD PTPRM PYGM RAMP1 RCAN1 RCAN2 REG1A RETREG1 RGL1 RGS10 RIN2 RNASE1 RNF167 SAR1B SARAF SAT1 SCD SCG5 SCGB1D2
SCGB2A1 SCGB2A2 SCRG1 SCUBE2 SDF2L1 SERPINA3 SERPINB5 SERPINI1 SH3BGR SH3BGRL SHTN1 SKP1 SLC12A2 SLC1A1 SLC1A3 SLC29A3 SLC3A2 SLC4A4 SLC7A11 SLC7A7 SPINK1 SPOCK1 SRC SREBF1 SSPN
SSX1 STAT4 STMN4 SULT1C2 TBC1D15 TES TFF1 THBS2 TM9SF3 TMEM144 TMEM47 TNFAIP6 TNIK TOB1 TPM2 TRAF5 TSPAN8 TUBB6 VEGFA WSB1 YBX3 ZFPM2 ZNF395
